Set: Ecs Glioma-Conditioned Medium Glioma-Cm GSE115850 1
Species: Homo sapiens
Database: Enrichr library RNAseq Automatic GEO Signatures Human
Study: GSE115850
Set type: genes differentially expressed between conditions of a GEO RNA-seq study

Up-regulated or higher (250):
AACS, AARS1, ABCC1, ABCC3, AC125232.1, ADA, ADCY9, ADM, ADM2, AGPAT2, AKR1B1, ALDH18A1, ALDOC, AOC2, ASAP3, ASMTL, ATP1A1, B4GAT1, BCAM, BCKDHA, BCL6, BTBD2, CACFD1, CACNB3, CACNG7,
CADM4, CAMK2G, CARHSP1, CARINH, CCN1, CCN2, CCNB1IP1, CCNI, CDC34, CDC42EP5, CDKN1C, CH17-431G21.1, CITED2, CITED4, CKB, CLK3, CLSTN3, CMTM8, CPT1C, CRAT, CRELD1, CRTAP, CSNK1E, CTSF, CUL7,
DACT3, DDIT3, DGAT1, DGKD, DHPS, DLG4, DLGAP4, DNASE1L1, DVL1, EBPL, EEF1A1, EEF1A2, EEF2, EIF1, EIF1B, EML2, ENO2, EPHX1, ERP29, ETHE1, FAM171A2, FAM234A, FBLN7, FCHO1, FGFR4,
FOXF1, FTH1, FTL, GAA, GABARAPL1, GABBR1, GADD45A, GADD45B, GAS6, GDF15, GDI1, GIPC3, GLG1, GLIS2, GOLGA2P10, GOLGA2P7, GPR173, GRAMD1A, GUSB, H1-0, H1-10, HCFC1R1, HECA, HES6, HES7,
HK1, HLA-A, HM13, HSPA2, HTRA1, ICAM5, IER3, IRF1, IRF2BPL, ISYNA1, KAT8, KCNAB2, KDELR1, KIFC2, KLF11, KYAT1, LAMB1, LAMB2, LETMD1, LMO4, LTBP4, LTBR, MAFF, MAN2B1, MAP2K2,
MAP2K5, MAP3K12, MAPKAPK2, MARK4, MICA, MICAL1, MMP2, MPST, MTA1, MTSS2, MVB12A, MYO1E, MZT2A, N4BP2L1, NAPRT, NCKIPSD, NFIL3, NOA1, NOB1, NOP53, NPC1, NPR2, NUCB1, P3H1, P4HTM,
PALM, PAM, PBXIP1, PCBP2, PDIA5, PEX6, PHF1, PHF13, PIM1, PKN1, PLCD1, PLD3, PLEKHM2, PNRC1, POLR1D, POLR3D, PPM1J, PPP1R13L, PPP1R15B, PPP1R18, PRAF2, PRKCSH, PSAP, PTGR1, PTOV1,
PXDC1, PYCARD, QSOX1, R3HDM4, RAB3A, RAB3B, RASA4B, RFNG, RGS16, RGS9, RNF187, ROBO3, RP11-196G11.1, RP11-49K24.6, RPL28, RPL32P29, RPS10-NUDT3, RRAD, RTN2, RUSF1, SAT1, SCX, SEMA4G, SERPINE1, SHMT2,
SIAH2, SLC12A4, SLC25A37, SLC29A4, SLC2A3, SLC3A2, SLC6A8, SND1, SNHG32, SNRPN, SPECC1, SPINT1, SPSB3, ST3GAL4, ST6GALNAC6, STARD10, SYNGAP1, SYNGR3, TBX19, TCEA2, TCIRG1, TKT, TM7SF2, TMCC2, TMED3,
TMEM101, TMEM161A, TMEM184B, TMEM44, TMEM63B, TOX2, TRIP10, TTC7A, TXNIP, UBAC2, UBE2R2, UBXN6, VAT1L, VGLL4, WASH7P, YIF1B, YIPF2, YPEL1, YPEL3, ZBTB10, ZFAND3, ZNF385A, ZNF467, ZNF581, ZNRF1

Down-regulated or lower (250):
TRIM14, POLE2, HSP90AA1, SRSF10, NCOA5, SWSAP1, PI4K2B, SRSF1, KBTBD4, VMA12, RIOX2, SMIM12, ACADSB, CKAP2L, FLRT2, CMTR2, TUBB4B, MRPL50, ZGPAT, CCDC121, SHCBP1, TRA2A, FAM86DP, MRPL15, NOL12,
MAT2A, PHF23, HIBCH, IFT70B, TOR1AIP1, HSPA14, GALNT7, DHX9, EXO5, UMPS, MRPS28, BCLAF1, MPHOSPH6, CCDC15, TIMM10B, SUB1, TIMM17A, AC027682.1, TRA2B, CAVIN3, CALM1, PAFAH2, C8orf48, PDCL3, IFT88,
SPDL1, CDC7, PIK3R3, UCHL3, FAHD1, TUBB6, FSAF1, ZNF300, HMMR, UTP15, MRPL46, OTUD6B, ESCO2, GPATCH4, RPGRIP1L, EXOSC6, CYCS, TXNDC9, BRCC3, STIL, CENPE, QTRT2, PARPBP, PSMD14, MRPL27,
PIGW, TCEANC2, ERCC6L, CWC25, DDX52, CIP2A, IGF2BP3, TIMM8B, N4BP2, TPRKB, RBM4B, NAP1L5, FAIM, ANAPC4, SRSF8, CENPO, MTRES1, DNAAF10, USP16, TOMM40L, AASDHPPT, CEP128, SPRYD4, ARHGAP24, BRCA2,
CYB5D1, CHTF8, VPS29, MLKL, SETD7, PSMA4, TAF9B, PCYT1A, CSTF3, WDHD1, NBN, GXYLT1, HYLS1, ATAD5, FEN1, FERRY3, EPM2AIP1, SEC11C, BORCS7, DDX46, SPCS3, MED7, FAM111B, VPS50, PBDC1,
SLFN12, UTP3, STXBP4, KLHL20, MAGOHB, ATPSCKMT, NOL11, CCAR1, MTBP, BLM, FERMT1, TARDBP, EIF1AX, ZWILCH, FASTKD2, NEMF, ZC3H14, NOP58, C12orf43, MRPL35, ZW10, WASHC5, DNAJC13, RGPD6, CHAC2,
MICU2, BRIP1, VPS41, GRWD1, SESN3, B3GALNT1, ZC3HC1, TUBA1A, UTP20, CSTF2, DEPDC1, PRMT6, STAG1, GEN1, SSBP1, DDIAS, DENR, KIF23, SPC25, BRCA1, MSH2, SERPIND1, PBRM1, TSN, KRR1,
PHF20L1, LYRM2, ELAC1, KCTD12, CCDC18, TIA1, NIPSNAP3A, NAPEPLD, ASPM, ZWINT, ORAI2, RIOX1, TRMT13, USP51, FAM32A, HMGN3, PIGM, ALG14, CTR9, ACER3, NUP35, FPGT, NCAPG, PUS7L, GAR1,
MRPL1, SAMD9L, PRP4K, ALKBH8, HAT1, SYNCRIP, UBXN8, CDC27, GLMN, KIF20B, B3GNT5, DHX57, TFAM, HTR7P1, KLHL4, RRP15, DHX29, POLR3B, SUOX, HNRNPH2, POLR3F, WDR73, GTF3C6, PAK1IP1, PSMC2,
DDX1, DUSP6, POP4, MGAT2, SGO2, NSL1, TBCK, NDC80, ANP32E, RPP40, PSMD1, C7orf25, ZMPSTE24, WDR37, MAPK1IP1L, BZW1, IMP3, PPP2R1B, TRMT6, CSTF2T, POGLUT1, FBXO10, BORA, EXOG, ARHGAP31
